Organism: Homo sapiens
Source: Enrichr library Table Mining of CRISPR Studies
Set type: hits from tables of published CRISPR screens

Genes (9):
IFNB1, IDO1, IFNA2, CXCL8, IL1B, CXCL12, IFNG, IL1RN, GAPDH

Gene set: Time rt real pcr primers, PMC5047639 (Table1)
Study: PMC5047639
